Organism: Homo sapiens
Source: Enrichr library RNAseq Automatic GEO Signatures Human
Set type: genes differentially expressed between conditions of a GEO RNA-seq study

Up-regulated or higher (250):
AC007325.2, ACBD3, ADAM9, AGPS, AKIRIN1, AL513523.1, AL513523.2, AL589743.1, ALYREF, AMOTL2, ANXA1, ARHGEF17, ARL4C, ARL5B, ARPC5, ATP6V1A, AURKAIP1, B4GALT5, BCL7C, BIRC5, BPNT2, BTG2, C1orf198, CAMSAP2, CCDC137,
CCDC43, CCDC71L, CCN3, CCNA2, CD151, CDC42EP3, CDK6, CDV3, CELSR1, CEMIP2, CHSY1, CLDN1, CMTM4, CNN2, CNN3, COL4A1, COTL1, CPSF4, CREB5, CRIM1, CROT, CRYAB, CTDSPL, CXCL1, CYGB,
DACT1, DENND5B, DENR, DESI2, DLL3, DRAM1, DUSP16, DUSP8, ECE1, EEIG2, EGFL8, ELL2, ELOB, EPHB4, ERC1, F2R, FAM167B, FERMT2, FJX1, FMR1, FNTB, FOSL2, FRZB, GADD45A, GAS1,
GASK1B, GLRX5, GLUL, GNG5, GNPDA1, GOLT1B, GXYLT1, H1-0, H1-10, H2AX, HDGF, HDHD5, HEATR1, HEATR5A, HMGN1, HNRNPA0, HOMER3, IDE, IFFO2, IKBIP, IL1RAP, INPP5A, IRS1, JUN, JUND,
KCNAB2, KCNIP3, KCNN2, KDELR2, KPNA3, LASP1, LIMCH1, LPCAT1, LRP12, MAGEA2B, MALSU1, MAP2K2, MAP4K5, MARVELD1, MAZ, MGAT5B, MIS18A, MKRN1, MKRN2, MORF4L2, MRPL12, MRPL18, MRPL34, MRPL50, MTX3,
MYBL2, MYOF, NAA50, NDUFC2, NES, NFKB1, NIBAN1, NOL9, NOTCH1, NRAS, OCRL, OGFRL1, OLFML2B, PABPC4, PABPN1, PARVA, PDXP, PGRMC1, PHLDA3, PI15, PITPNA, PKD1L1, PLAGL2, PLAT, PLEKHG3,
PLEKHJ1, PLK2, PLPP1, PMP22, POLR1G, POM121C, POP7, PPDPF, PPIF, PPP1R14B, PPP1R3B, PRODH, PROM1, PRR7, PRTG, PTPRF, PTPRU, PVR, QSOX2, RAB15, RAN, RASD1, RCC1, RCC1L, RHOA,
RND3, RNLS, ROBO1, RP11-613M10.8, RPE, RPL18, RPL31, RPL7L1, RPL8, RPLP1, RPS11, RPS15, RPS15A, RPS3, RPS8, RPUSD3, RYK, SAPCD2, SDC1, SEC24A, SERPINH1, SERTAD4, SESN1, SGMS2, SH3TC2,
SHTN1, SIAH2, SLC12A4, SLC16A6, SLC25A10, SLC25A16, SLC2A4RG, SLC6A6, SMC1A, SMIM15, SPC24, SRPRA, SRPRB, SSU72, ST13, STAM, STX6, STXBP6, SUN2, SYDE1, TECPR2, TGFBI, TGFBR3, THUMPD1, TIMM44,
TMEM109, TMEM33, TMEM65, TNFRSF10B, TNFRSF12A, TPM1, TPM4, TRIR, TRMT112, TSKU, TTC39A, TUB, TXNDC5, TYMS, UBE2G2, UGT8, UQCR10, WTIP, WWC1, XPO4, XYLT1, YDJC, ZDHHC20, ZMYND19, ZNF367

Down-regulated or lower (250):
PAK2, RGS10, PSD3, SENP1, EDC3, TMUB2, SLC26A2, SPATA2, RBFOX2, RHOBTB3, MGAT4A, BRPF3, MGAT5, GPR107, YPEL2, GOLM1, PAGR1, PDE3B, PRR11, ATF2, CNOT6, PTPN9, OSBPL1A, GPSM3, ICE2,
TRMT2B, HIPK2, KCNQ5, AP4E1, AGPAT3, RAB22A, PHKB, KIF13B, NUP50, CLASP1, SLC23A2, ASAP2, ZNF687, SLCO5A1, SUV39H1, PRKAR2B, PGPEP1, RNF168, TULP3, PIGA, TMED7, WDR11, TMEM41B, PCNP, COQ10B,
UBE2Q2, PCNX1, IPO8, TRIM37, CDK19, FIG4, FAM217B, KCTD10, ZHX1, SMG7, ITGA4, MRPS10, PHF1, BSDC1, EHBP1L1, AGO4, SOX6, RDH11, ABCB10, SNX10, ANKRD52, TMEM245, TBC1D24, WIPI2, RNGTT,
DCUN1D1, ITGA2, PPFIA1, ARL6IP1, ENTPD4, CEP41, SH3BP1, DSTYK, ALAD, ITGB1, TOP1, AC066615.1, RPS6KB2, RRM2B, ITGA10, RIF1, RBM18, BZW1, SOD2, OTULIN, RETREG1, OSBPL8, FNDC3A, TNFAIP1, RAB8B,
OTUD7B, PIK3CA, RSF1, SLC71A2, NAA30, KLF9, ROCK2, GALNT7, ATXN1, NDC1, FAM222B, ZHX3, CARS1, DNAJC13, FKBP1A, CELF2, CPEB2, GSKIP, RUBCN, ZFYVE21, CGN, ANO5, AKAP12, SUSD6, MAK16,
PGD, PEX2, SMURF2, PIK3C2A, RNF2, MOB1A, MYO6, CAMK2D, DENND6A, PNPLA6, LPP, TTC19, GTPBP1, ST8SIA1, HDAC3, NFATC2, TRIM23, NOLC1, RABGGTA, TYRO3, ADCY1, AAK1, STRN, RALBP1, ASB1,
RAB14, BLMH, ANKS1A, ELK4, ITGA6, WDR35, SFXN1, DLD, RASSF8, PDS5A, PLEKHM1, INPP5F, PHF6, ZFP36L1, ZDHHC9, GPR180, NUDT3, NRIP3, DOCK10, ITGAV, TP53INP1, GPAT3, EXTL3, PRNP, ASPH,
PPP1R2, ABCC4, TMEM87B, CYBRD1, KDM7A, ACVR2B, UBFD1, SEPTIN4, BRAF, SESN3, WASL, CILK1, RBPJ, CHL1, FRMD3, AKT3, UBA6, SLC12A2, CNOT7, INIP, MAP2K3, MTHFR, CCSER2, MTHFD2, GOPC,
SENP5, PEX1, PIK3CB, FMNL2, SGK3, ERLIN2, NLN, FGD4, SHISA5, MFAP3L, SLC5A6, GNL1, NEU1, BIVM, UBE2K, PLEKHA3, ACSL4, VIPAS39, TNRC6C, TNFRSF19, TNIK, SLC44A2, TAOK1, WWC3, MBTPS2,
FHIP2A, COLGALT2, ETFDH, SOX12, CD99L2, SERPINI1, PTPRK, AMOTL1, ZFYVE26, RPS6KA2, CLOCK, NHLRC2, ARMC8, SLC39A9, CBFB, ANGEL1, AGGF1, IL10RB, C3orf70, LMBRD2, GPD2, RPS6KA5, ATXN1L, RNF141, TAF1

Gene list: Sirna-Mediated Lncrna Slncr1 Wm1976 GSE77902 1
Study: GSE77902
